Gene list: Lamotrigine-26 mg/kg in CMC-Rat-Heart-5d
Species: Rattus norvegicus
Database: Enrichr library DrugMatrix
Set type: genes differentially expressed in rat or human cells and tissues after a compound
Resource: https://ntp.niehs.nih.gov/drugmatrix/

Up-regulated or higher (290):
Kcnt1, Ssr3, Rbis, Pcca, Hypk, Med21, Pkp2, Swi5, Hmgb1, Tomm20, Acadl, Rsl1d1, Slc25a4, Plaat3, Cpt2, Cdc50a, LOC120101643, Smad5, Decr1, Alas1, Luc7l2, Lypla1, Ndufa3, Rpsa, Wdr77,
Sult1a1, Slc38a2, Dot1l, Ifrd1, Gpihbp1, Zfp638, Mybpc3, Pde4dip, LOC690109, Sub1, Pgm2, Plin3, Mcl1, Myl3, Calm2, Ppfibp1, Ldhb, Rab6a, Psma2, Slc4a1ap, Tgoln2, Pecam1, Auh, Hnrnpm, Ptcd3,
Slain2, Usp14, Atp5mc1, Ints13, Spsb1, Sod1, Cox7b, Tmem65, Tpm1, Prdx2, Anxa5, Chpt1, Ccn2, Trappc2, Gfpt2, Kat2b, Pmpca, Sert1, Fmc1, Actn2, Ctsd, Araf, Smim7, Pdk2, Rps8,
Hspa4, Nnt, Vps51, Emc3, Hspb8, Tsc22d3, Gstp1, Pecr, Mdh2, Pfdn2, Ap2m1, Tpt1, Coq3, Rangrf, Ccl2, Psmb4, Scn1b, Gbe1, Idh3g, Srgn, Cav1, Btg2, Ndufaf3, Tagln2, Rps11,
Lgals3, C1qbp, Slc25a36, Ppp4r1, Polr2f, Bag3, Aldh6a1, Pln, Alkbh3, Qki, Acox1, Nedd4, Resf1, Psmc5, Slc25a30, Fh, Hspa5, Adprhl1, Ndufs6, Got2, Ndufa5, Hspb7, Col6a1, Hsd17b10, Uqcrh,
Mrps28, Fth1, Sec11c, Fhl1, Gdi2, Zfp36l2, Mrpl27, Eif5, Cyb5b, Acadvl, Bckdhb, Lrpprc, Ewsr1, Mfn1, Gclm, Rps5, Prdx1, Arl8b, Itgb1, Cox18, Acta2, Plat, Fgf9, Uba3, Chchd3,
Fahd2a, Eci3, Vegfa, RT1-Da, Ivns1abp, Ttc7b, Sod2, Enc1, Ctla2a, Fabp4, Scp2, Dlat, Trim63, Ankrd13c, Dab2ip, Zc3h15-ps3, Ccl5, Sesn1, Rab21, Nek7, Pabir1, Bola1, Acat1, Fermt2, Aqp7,
Cox8b, Ptgr1, F3, Pfkm, Mif, Spag9, Atp5mf, Cnn3, Cmbl, Ivd, Tceal8, Ndufv2, Timm23, Mrps23, Srsf5, Adamts9, Lcp1, Ets1, Prkar1a, Ddc, Mrpl18, Rps20, Cryab, Lamp1, Cox6a2,
Xirp1, Pdp1, Ppp1cb, Fkbp1a, Psme2, Rpl35a, Tmed2, Tnnt2, Ifngr1, Anxa1, Acot13, Gadd45a, Mxd4, Ndufb7, Ndufb5, Ran, Acadm, Tnfrsf12a, Nexn, Pccb, Ndufs2, Sik1, Fitm2, Ldaf1, Hprt1,
Emc10, Tspan12, Ugp2, Atp5f1a, Timm10, Pitpnb, Ywhae, Vdac2, Psme1, Psma6, Zfp36, Pdk4, Mtx2, Timm8a1, Dhrs7c, Cd63, Wdr1, Nisch, Lmcd1, RT1-DMb, Dync1li2, Ndfip1, Slc25a20, Uqcrc2, Rpl32,
Rps10, Psmd11, Enpep, Rps17, Tpd52l1, Etfb, Fgl2, Rps7-ps20, Csrp3, Nfe2l1, Cct2, Cd36, Hadhb, Myh9, Lamb2, Spcs3, Pdia3, Cebpd, Tfrc, Lrg1, Clic5, Tgm2, Slc35f5, Cr1l, Ehd1,
Pacc1, Slc16a1, Dnajc15, Nptn, Atf3, Tceal9, Cav3, Mtus1, Nme2, Bfar, Abra, Crat, Sdcbp, Popdc2, Tacr1

Down-regulated or lower (310):
Abhd18, Abi3bp, Acaa2, Acta1, Adam15, Adamtsl4, Ahdc1, Akr1a1, Akt1, Alpk3, Amfr, Ankmy2, Anp32e, Anxa2, Apln, Arhgef18, Armcx3, Atp1b1, Atp5f1c, Atp5mc2, Atp5mc3, Atp6v0b, Atp6v1c1, Atp9b, Azi2,
Baat, Babam2, Bag6, Banf1, Bsg, Btbd1, Btf3, Bzw2, C18h18orf32, Ca14, Calm3, Camk2n1, Camsap2, Casq1, Cavin2, Cavin3, Cbx6, Ccdc141, Ccdc80, Cdc5l, Cdkn1a, Cdkn2c, Cdv3l1, Cggbp1, Chst10,
Churc1, Cidea, Cipc, Cisd1, Ckm, Clic2, Clpx, Cnppd1, Col4a5, Col5a1, Copa, Copb2, Cops6, Cox10, Cox7a2l, Cs, Csde1, Ctbp1, Ctdsp1, Cul3, Cxxc5, Cyp51, Ddi2, Ddx24, Ddx27,
Depp1, Dhrs11, Dlc1, Dnaja2, Doc2g, Dpp7, Dram2, Dsp, Dync1i2, Dynll1, Dyrk2, Efnb3, Efr3a, Ehd2, Ehd4, Fam162a, Fbxo9, Fhl2, Fos, G0s2, Gapvd1, Gars1, Gatad1, Gnao1, Gnb1,
Golga7, Gpcpd1, Gpx3, Grpel1, Gsta2, Guk1, Hadh, Hcfc1r1, Hhatl, Hibadh, Hip1, Hk1, Hrc, Hrg, Hspa8, Hspb6, Htra3, Ibsp, Id3, Igfbp5, Igfbp6, Immt, Inha, Inhbe, Inpp5a,
Ip6k1, Irf7, Irx4, Itga7, Itgb1bp2, Itm2c, Jup, Kcna2, Kcnk3, Pnp, Kmt2b, Kmt5a, Lage3, Larp4b, Ldb3, Ldha, Lgals3bp, Lias, LOC100125365, Ltbp4, Lynx1, Lzts2, Maf1, Maged2, Map1a,
Marchf6, Mat2b, Mavs, Mbd3, Me3, Mfge8, Mgat3, Micos10, Mims1, Mmp15, Mpc1, Mrpl15, Mrpl16, Mrpl28, Mrpl30, Mrpl43, Mrpl45, Mrps12, Mrps16, Mrps24, Mrps33, Mrps35, Mrps5, Mylk3, Napa,
Ndufb10, Ndufb11, Ndufb8, Nek9, Nlgn2, Nme1, Nptxr, Nr0b2, Nrep, Otud4, Oxa1l, P4hb, Pcsk6, Pdk1, Perp, Pfdn1, Pgam1, Pgap6, Pgk1, Phb2, Phospho1, Pkig, Pklr, Pla2g5, Plaa,
Plcd3, Plpp3, Pmp22, Pmvk, Pofut2, Postn, Ppp1r18, Ppp1r3c, Ppp1r9b, Ppp2ca, Ppp2cb, Ppp2r1b, Prc1, Prkra, Prph, Psmb7, Psmd13, Psmd4, Ptp4a3, Pts, Pxmp4, Pyroxd2, Rab11fip5, Rab3a, Rack1,
Rarres2, Rdh10, Rere, Retsat, Rhoa, Rhot1, Rmnd5a, Rnf114, Rnf7, Rnpep, Rnps1, Rock2, Rpl12, Rpl23, Rpl39, Rpl6, Rps15, Rps19, Rps3a, Rtl8a, S100a1, Scn4a, Scn7a, Sctr, Sdhb,
Sdhd, Sec11a, Sec61a2, Selenop, Septin4, Sf3b2, Sh3bgr, Slc25a3, Slc2a4, Slc4a3, Sln, Smtn, Snw1, Snx3, Snx33, Sorbs1, Sorbs2, Spink8, Sptbn1, St3gal6, Stmn1, Stx17, Sulf2, Dst, Tcf4,
Tcp1, Timm17a, Timm21, Tjp1, Tle5, Tmem147, Tmem14c, Tmem204, Tmem256, Tmem38a, Tmem50b, Tmpo, Tnni3, Tns1, Tor1aip1, Tpm2, Trim28, Trim72, Tspan3, Ttc1, Tubb4b, Tubb5, Txn1, Txnip, Ube2b,
Ubxn6, Ucp2, Uhrf2, Urod, Usp5, Vdac3, Ypel3, Zbtb7a, Zeb1, Zfp36l1
